Organism: Homo sapiens
Source: Harmonizome dataset Carcinogenome Chemical Perturbation Carcinogenicity Signatures
Set type: small molecule perturbation
Association: gene-small molecule perturbation associations by differential expression of gene following small molecule perturbation
Measurement: gene expression by L1000 assay

Increased expression (283):
INPP1, TIMP2, TXNRD1, C2CD2, POLD4, LRP10, SQSTM1, EIF4EBP1, ST3GAL5, CDPF1, P4HTM, MTHFD2, NR1H2, FOSL1, STX1A, MVP, DDIT4, ZFP36, IER3, TIMM9, GFOD1, SQOR, GRB10, IGFBP3, CYCS,
RELB, NUDT9, FHL2, MICALL1, GFPT1, ARHGEF2, AARS1, ACOT9, BZW2, STAP2, MYC, TRIB1, LCN2, PNKP, PRAF2, PCK2, NMU, VAT1, RPL39L, CCL2, EGR1, YARS1, DRAP1, PPP2R3C, IL4R,
PPP2R5E, GSTZ1, EPHB2, DSG2, PTPN12, CCDC92, SHC1, NPDC1, RFNG, ABL1, ABHD4, PHKA1, SYNGR3, FBXO7, GNAI1, ZPR1, GTF2E2, PDGFA, TES, GARS1, SARS1, FOXO4, CLPX, MAP7D1, NR3C1,
ATF6, NANOS3, TOMM34, CAB39, RAP1GAP, CHIC2, RAB11FIP2, PPIE, SOX4, H2BC12, PLA2G4C, IGF2R, CDK7, PMAIP1, VPS11, LOC128125814, RALB, PRR15L, LARP6, OSGIN2, VPS37B, GLRX, UPP1, NUP58, CNPY3,
GNL2, ADO, MOG, ASNS, CSNK1E, TRIB3, KIFBP, ASL, XPNPEP1, TERF2IP, HAX1, RNF113A, ZFP69B, ARID4B, WDR13, DNAJB2, BDH1, LTBR, CASK, HSPBAP1, CDC42EP1, KIAA0513, LOC102724560, CSRNP2, F2RL1,
MNAT1, JOSD1, SNX6, PFDN2, CEBPB, TGFB1I1, PPARD, MBNL2, FAM50A, ARHGAP22, PRKCQ, TRAK2, SPSB1, ETS1, TESK1, MEAF6, CYTH2, KYAT3, ATF4, CSK, MAG, CARS1, MMAB, RNF220, ABHD6,
PTGS1, MOBP, RAPGEF5, IL37, IKZF1, RPS6KA2, MAFF, NARS1, PAFAH2, NACAD, PLK3, WASHC5, DUSP3, H1-0, IRAK1, MNT, CSGALNACT1, H2AC6, TSC22D3, SMAD3, DDA1, PRKRA, CASC3, BLVRA, FILIP1L,
MAP1B, TNFRSF12A, FUT1, PRKCH, GOLT1A, HKDC1, MRPS15, IGF2BP2, QTMAN, EMC7, LSR, ITGA5, EIF3D, RRAGA, KRT81, JADE2, PPP1R16B, ZYX, RAB9A, PPCS, CORO2B, EIF2B2, SUN2, PLOD3, DUSP8,
CDC42BPB, GIPC1, SPATA2L, NPC1, SLC67A1, CHN1, P2RY10, ZBTB22, TBC1D15, KRT86, TMEM144, RB1CC1, EPN2, PROCR, BECN1, UBXN7, CD8A, KLRC4-KLRK1, PYGB, VPS26A, PMS2, ANKRA2, IMP4, ALAS1, SRC,
ELL2, TAX1BP1, ARAP2, GPR183, CTNND1, AARSD1, PELI2, PIK3CA, SHB, CLCF1, VPS4A, SERINC3, TMEM156, GDI1, BAG6, ZNF532, SUPT6H, KLHL21, PPRC1, ATP8A1, UBR4, MINAR1, TAOK3, XPOT, PHLDA2,
KIAA0408, ST6GAL1, MGAT4B, MEX3C, PORCN, PARP8, RABGGTA, ASCC1, KEAP1, AKIRIN1, PLEC, SLC44A1, AFAP1, CHD1, KIF21B, DNM1L, ATP6V1F, NELFE, CLTB, GPKOW, UGDH, ZNF586, PSD3, MBTD1, CTAGE8,
SLC25A13, AHNAK2, LPAR2, ART4, ETS2, TMEM39B, FAABTP, MYO1D

Decreased expression (278):
B4GAT1, LSM6, TCTN1, POLE2, ISOC1, MYBL2, NT5DC2, PSRC1, PGM1, HAT1, MELK, ALDOC, MRPS2, COG7, CDC20, CASP7, STMN1, RPS4Y1, LDHD, PLEKHJ1, FDFT1, ST6GALNAC2, PGAM4, ADI1, HMGCR,
CCNA2, CDK1, ECH1, CCNB2, NUP85, CD320, AURKB, TMEM109, DERA, POLR1A, HADH, TMEM97, SOAT2, PLK1, SUV39H1, HMGCS1, USP6NL, PARP1, BIRC5, TFDP1, TOP2A, HMGA2, FGFR4, MLEC, MYCBP,
BLCAP, ASF1B, DDB2, HSPA1A, PCNA, PRCP, ICAM3, G3BP1, EPB41L2, IARS2, NUP62, TK1, LBR, RPIA, FBXL12, YTHDF1, CNDP2, GTF2A2, AKR7A2, HACD3, P4HA2, FEN1, TEDC2, HSD17B11, THAP11,
PIK3R4, PGRMC1, NCAPH, SLC25A1, TRIP13, FANCG, STIMATE, ITGB1BP1, VAV3, HMOX1, TARBP1, NLRP2B, PDLIM1, KIF11, ZW10, PAFAH1B3, ZMIZ1, TSPAN4, ERCC6L, ITGAE, MAD2L1, CENPX, CDC25A, DSCC1, KIFC1,
SNRNP25, LRIG1, CCND3, NCAPG2, RFC5, KDELR2, SDF2L1, CCNF, RACGAP1, PAGR1, KDM3A, CDC6, DAG1, PLCB3, GINS2, SH3D19, MCM10, ZSCAN5A, SLC25A10, PRUNE1, CD58, EGF, IDI1, RFC2, ERBB2,
TBC1D10C, ICMT, DFFB, GAMT, CDC45, GYS1, UBE2C, CTSL, NNT, MSMO1, UNG, KHK, PROS1, CDKN1B, GINS1, AURKA, RMI1, PARN, KIF15, DTL, KIF4A, MICA, PRR7, FMO1, DLGAP5,
LMNB1, ZWINT, FIRRM, MSH2, PXMP2, CETN3, TLCD3A, PCYT2, SPAG5, TMCO1, CRLF1, POLD3, TMEM14A, DUT, DEXI, CDCA8, NCAPD2, GNAI2, THEM6, DENND2D, PRRC1, SCML2, MSH6, POP5, IDH1,
KIF18B, XPO1, PPIF, TRMT5, S100A4, CCNB1, SCD, CRELD2, ELAVL1, CHAF1B, NFKBIA, ZMYM3, PPIH, CENPS-CORT, MRPL12, ABCB6, SLC2A6, CETN2, PIERCE1, NUP93, PPIC, CEP76, PIP4K2B, RRM2, DNAJA3,
CDK2, CENPA, SNRPD3, SPDL1, IFT81, YKT6, PDZK1, POLA1, TMEM106C, CDCA3, SHCBP1, BATF3, DNAJB6, SPDEF, TROAP, ZNF200, ERI2, MFF, DTYMK, GCH1, CENPM, COLGALT1, TIMM8A, DHX29, EIF4EBP2,
RBM14-RBM4, DHCR7, CA8, CEP192, CHRNB1, CDK4, FASTKD3, CHAF1A, GLT8D1, SNAPC4, HNRNPM, TERT, POLD1, GPC3, PMPCA, FXYD3, DDX3Y, WDR77, FANCI, HMGB2, CELSR2, MRPL16, INCENP, PDIA6, SLC5A6,
GINS3, CHERP, SARS2, LSM3, RHCG, ARHGAP19, UNC119, RNASE7, NASP, FUS, AAMP, PYCR3, OIP5, FAM111A, THOP1, BMP4, NEK4, PAXIP1, SLC22A5, NHERF1, SCUBE2, VKORC1, DONSON, P2RY14, URM1,
DNMT1, POLR2L, PDIA5

Gene set: CRCGN012_HEPG2_24H:J23
ethyl 2-{(3z)-6-(ethylamino)-3-[(z)-ethylimino]-2,7-dimethyl-3h-xanthen-9-yl}benzoate hydrochloride 1.28 um perturbation at 24 h in HEPG2 (Carcinogenome)
